# BRD-K37687095_AZD-8330_A549_24_h_1.11_um

Organism: Homo sapiens
Source: Harmonizome dataset LINCS L1000 CMAP Signatures of Differentially Expressed Genes for Small Molecules
Set type: small molecule perturbation
Association: gene-small molecule associations by differential expression of gene following small molecule perturbation
Measurement: gene expression by L1000 assay

Increased expression (118):
1060P11.3, ABCG1, ACKR3, ACOT9, ADIRF, AHNAK2, AIF1, ANK3, APOD, ATF3, ATP2B4, BNIP3L, BST2, C1RL, CAT, CAV2, CCNG2, CD53, CD99, CDKN1C, CLU, COL1A1, COL9A3, CRYAB, CXCR4,
CYP4B1, DDX17, DEPP1, DNAJB2, DSP, DUSP1, EFEMP1, EFNA1, EPB41L3, FABP1, FABP3, FLI1, FLRT3, FOLR1, FOSL2, FOXO1, FOXO4, GADD45B, GDPD5, GLS, GPX4, GSN, HMOX1, HOXA5, IFI27,
IFI6, IGFBP7, IKZF1, IL32, ISG15, JUN, KLHL24, KLK5, KRT14, KRT17, KRT5, LAMA3, LOX, MAF, MAP7, MGST3, MT1F, MT1X, MYL9, NDRG1, NEFH, NFIL3, NREP, PBLD, PDCD4,
PDGFA, PDGFD, PDZD2, PDZK1, PHYH, PIK3IP1, PLEKHB1, PNRC1, PXDN, RAB9A, RASSF2, RNASE1, S100A10, SCD, SERPINA3, SERPINE1, SLC6A8, SLC7A7, SNAI2, SNN, SOD2, SOX4, SPAG4, SPATA20, SPINK2,
ST6GALNAC2, STAT3, SULT1A1, SYNGR3, SYNPO, TAGLN2, TFEC, TMT1A, TPM2, TSC22D3, TSKU, TXNIP, UGT2B17, USP6NL, VAT1, VAV3, YPEL5, ZFP36

Decreased expression (148):
- AGR2 (anterior gradient 2, protein disulphide isomerase family member)
- ARL4C (ARF like GTPase 4C)
- ASCL1 (achaete-scute family bHLH transcription factor 1)
- ASNS (asparagine synthetase (glutamine-hydrolyzing))
- AURKA (aurora kinase A)
- BIRC5 (baculoviral IAP repeat containing 5)
- BRCA1 (BRCA1 DNA repair associated)
- C5 (complement C5)
- CCNA2 (cyclin A2)
- CCND1 (cyclin D1)
- CCP110 (centriolar coiled-coil protein 110)
- CDC25A (cell division cycle 25A)
- CDC6 (cell division cycle 6)
- CDK1 (cyclin dependent kinase 1)
- CDK2 (cyclin dependent kinase 2)
- CDT1 (chromatin licensing and DNA replication factor 1)
- CEACAM1 (CEA cell adhesion molecule 1)
- CEACAM6 (CEA cell adhesion molecule 6)
- CENPE (centromere protein E)
- CEP55 (centrosomal protein 55)
- CIT (citron rho-interacting serine/threonine kinase)
- CKAP4 (cytoskeleton associated protein 4)
- COL13A1 (collagen type XIII alpha 1 chain)
- COL5A2 (collagen type V alpha 2 chain)
- CRISP3 (cysteine rich secretory protein 3)
- CTNNAL1 (catenin alpha like 1)
- CXCL1 (C-X-C motif chemokine ligand 1)
- CXCL8 (C-X-C motif chemokine ligand 8)
- DBF4 (DBF4-CDC7 kinase regulatory subunit)
- DCBLD2 (discoidin, CUB and LCCL domain containing 2)
- DEFA4 (defensin alpha 4)
- DKK1 (dickkopf Wnt signaling pathway inhibitor 1)
- DSCC1 (DNA replication and sister chromatid cohesion 1)
- DTL (denticleless E3 ubiquitin protein ligase adapter)
- DUSP4 (dual specificity phosphatase 4)
- DUSP5 (dual specificity phosphatase 5)
- DUSP6 (dual specificity phosphatase 6)
- ECT2 (epithelial cell transforming 2)
- ELANE (elastase, neutrophil expressed)
- ENC1 (ectodermal-neural cortex 1)
- EPHA2 (EPH receptor A2)
- ETV1 (ETS variant transcription factor 1)
- ETV4 (ETS variant transcription factor 4)
- ETV5 (ETS variant transcription factor 5)
- EXO1 (exonuclease 1)
- FBXO5 (F-box protein 5)
- FEN1 (flap structure-specific endonuclease 1)
- FKBP14 (FKBP prolyl isomerase 14)
- FOSL1 (FOS like 1, AP-1 transcription factor subunit)
- GALNT12 (polypeptide N-acetylgalactosaminyltransferase 12)
- GALNT3 (polypeptide N-acetylgalactosaminyltransferase 3)
- GALNT6 (polypeptide N-acetylgalactosaminyltransferase 6)
- GDF15 (growth differentiation factor 15)
- GINS2 (GINS complex subunit 2)
- GSAP (gamma-secretase activating protein)
- H1-0 (H1.0 linker histone)
- H2AX (H2A.X variant histone)
- HELLS (helicase, lymphoid specific)
- HJURP (Holliday junction recognition protein)
- HMGA2 (high mobility group AT-hook 2)
- HNRNPD (heterogeneous nuclear ribonucleoprotein D)
- HP (haptoglobin)
- ID1 (inhibitor of DNA binding 1)
- IER3 (immediate early response 3)
- IGFBP4 (insulin like growth factor binding protein 4)
- IL1R2 (interleukin 1 receptor type 2)
- ISL1 (ISL LIM homeobox 1)
- ITGB5 (integrin subunit beta 5)
- KCNS3 (potassium voltage-gated channel modifier subfamily S member 3)
- KIF18B (kinesin family member 18B)
- KLK11 (kallikrein related peptidase 11)
- LIG1 (DNA ligase 1)
- LMNB1 (lamin B1)
- LMNB2 (lamin B2)
- LTF (lactotransferrin)
- LYZ (lysozyme)
- MAD2L1 (mitotic arrest deficient 2 like 1)
- MALL (mal, T cell differentiation protein like)
- MAP2K3 (mitogen-activated protein kinase kinase 3)
- MCM10 (minichromosome maintenance 10 replication initiation factor)
- MCM2 (minichromosome maintenance complex component 2)
- MCM3 (minichromosome maintenance complex component 3)
- MCM4 (minichromosome maintenance complex component 4)
- MCM5 (minichromosome maintenance complex component 5)
- MEIS2 (Meis homeobox 2)
- MELK (maternal embryonic leucine zipper kinase)
- MLPH (melanophilin)
- MSH2 (mutS homolog 2)
- MUC5B (mucin 5B, oligomeric mucus/gel-forming)
- MYBL2 (MYB proto-oncogene like 2)
- NAV3 (neuron navigator 3)
- NBL1 (NBL1, DAN family BMP antagonist)
- NEIL3 (nei like DNA glycosylase 3)
- NIBAN1 (niban apoptosis regulator 1)
- NSD2 (nuclear receptor binding SET domain protein 2)
- PA2G4 (proliferation-associated 2G4)
- PCSK1 (proprotein convertase subtilisin/kexin type 1)
- PHGDH (phosphoglycerate dehydrogenase)
- PHLDA1 (pleckstrin homology like domain family A member 1)
- PIH1D1 (PIH1 domain containing 1)
- PKIA (cAMP-dependent protein kinase inhibitor alpha)
- PMAIP1 (phorbol-12-myristate-13-acetate-induced protein 1)
- PRG2 (proteoglycan 2, pro eosinophil major basic protein)
- PRIM1 (DNA primase subunit 1)
- PRKCH (protein kinase C eta)
- PRSS3 (serine protease 3)
- PTPN12 (protein tyrosine phosphatase non-receptor type 12)
- RAP1GAP (RAP1 GTPase activating protein)
- RFC2 (replication factor C subunit 2)
- RFC3 (replication factor C subunit 3)
- RFC4 (replication factor C subunit 4)
- RFC5 (replication factor C subunit 5)
- RGS2 (regulator of G protein signaling 2)
- RPIA (ribose 5-phosphate isomerase A)
- RRM2 (ribonucleotide reductase regulatory subunit M2)
- S100A12 (S100 calcium binding protein A12)
- S100P (S100 calcium binding protein P)
- SERPINE2 (serpin family E member 2)
- SFRP1 (secreted frizzled related protein 1)
- SHCBP1 (SHC binding and spindle associated 1)
- SLC20A1 (solute carrier family 20 member 1)
- SLC7A8 (solute carrier family 7 member 8)
- SPC25 (SPC25 component of NDC80 kinetochore complex)
- SPON1 (spondin 1)
- SPRED2 (sprouty related EVH1 domain containing 2)
- SPRR3 (small proline rich protein 3)
- SPRY1 (sprouty RTK signaling antagonist 1)
- SPRY2 (sprouty RTK signaling antagonist 2)
- SPRY4 (sprouty RTK signaling antagonist 4)
- STEAP1 (STEAP family member 1)
- STX1A (syntaxin 1A)
- SUV39H1 (SUV39H1 histone lysine methyltransferase)
- TACC3 (transforming acidic coiled-coil containing protein 3)
- TCF4 (transcription factor 4)
- TEX10 (testis expressed 10)
- TFF3 (trefoil factor 3)
- TFPI2 (tissue factor pathway inhibitor 2)
- TMEM158 (transmembrane protein 158)
- TMEM97 (transmembrane protein 97)
- TNFRSF21 (TNF receptor superfamily member 21)
- TRIB2 (tribbles pseudokinase 2)
- TSPAN5 (tetraspanin 5)
- TYMS (thymidylate synthetase)
- UBE2C (ubiquitin conjugating enzyme E2 C)
- UBE2S (ubiquitin conjugating enzyme E2 S)
- VCAN (versican)
- VRK1 (VRK serine/threonine kinase 1)
- YKT6 (YKT6 vesicular SNARE protein)
